Saquinavir_SNU-423
Homo sapiens, Harmonizome dataset Tahoe Therapeutics Tahoe 100M Perturbation Atlas

Saquinavir perturbation in SNU-423 cell line (Tahoe Therapeutics)

Set type: drug perturbation
Association: gene-drug perturbation associations by differential expression of gene following drug perturbation
Measurement: gene expression by RNA-seq

Increased expression (100):
SOD2 HSP90B1 NAP1L1 IER3 GBE1 KCNMA1 HDAC9 TRIO TPT1 SQSTM1 LDHA SPAG9 CADM1 KDM3A INTS6 RPLP0 HILPDA NEDD4L ADM MYOF HSPA5 PRELID2 ARFGEF3 RPS3 SOX9
MXI1 TRA2A PGK1 RND3 ZSWIM6 UBC DDIT4 HIVEP2 OGA IGFN1 RYBP NAV2 ABL2 TRPM7 LAMP2 SDCBP CD164 BACE2 RPS12 GFPT1 RPL7 ABTB2 WSB1 HELZ CNNM2
CD109 TNFAIP3 MBNL2 MORF4L2 PJA2 STAG2 RPS4X ZNF292 LCORL SEC24A PCLO RPS24 TTC3 CALM1 PHIP POFUT4 ARL8B DTNA CALR HSPA9 YWHAE EPS8 TRAM2 TMEM132D SPSB1
IRS2 RLF UBR5 FBXL7 CERT1 JAK1 SMYD3 PCBP3 SP100 QKI RBMS3 RPL37 PNRC1 SLC41A2 USP12 FRMPD4 DYRK1A HSP90AA1 B2M MMAB ABCA5 WTAP IARS1 CALU SPOCK1

Decreased expression (100):
FN1, AKAP12, IGFBP3, VEGFA, SPARC, DCBLD2, VIM, TMSB10, FTH1, TPM4, GLIS3, VCL, MYH9, EXT1, ZMYND8, FRMD4A, CD44, EDIL3, RAI14, RTN4, NAMPT, PAPPA, VCAN, MSN, RPS6,
SCD, PHLDB2, CASK, ITGB1, AHNAK, HLA-B, SLC38A2, VMP1, EGR1, PTMA, KRT19, RPLP2, CLMP, THBS1, PTPN12, C3, ARPC2, NRP1, ELL2, ATRX, ITGA3, CENPF, CDCP1, SBF2, ABCA1,
IL1RAPL1, FLNB, GAPDH, IQCJ-SCHIP1, RPL35A, MAML2, RPS19, PALLD, RPS21, COL6A3, TPM1, PALM2AKAP2, COL1A2, IL6, S100A9, BCAR3, TNS3, DLG1, PPARD, RPL23, MX1, TNIP1, EIF2AK2, POLR2A, RPLP1,
NABP1, PKM, TXNRD1, TFPI, P4HB, MKI67, RPL19, ADAM12, MAP1B, SLC38A1, PHLDA1, BASP1, GRIN2A, SEMA3A, IFITM1, RNF213, ENO2, LOC112694756, MAP3K5, RPS14, KLF7, KTN1, TMEM41B, RPL36, CAB39
